Organism: Mus musculus
Source: Enrichr library RNAseq Automatic GEO Signatures Mouse
Set type: genes differentially expressed between conditions of a GEO RNA-seq study

Up-regulated or higher (250):
1600014C10Rik, Acod1, Acot7, Acp5, Acsl5, Adhfe1, Adora2a, Aldh1b1, Apool, Atp6v0a2, Batf, Baz1a, BC147527, Bcl2a1a, Bid, Bmi1, C3, Ca13, Carhsp1, Casp1, Ccl12, Ccl2, Ccl5, Ccl7, Ccr7,
Ccrl2, Cct3, Cd274, Cd86, Cdc42ep2, Clcn7, Clec4e, Cmpk2, Cnot4, Coa5, Coch, Coq10b, Cox18, Coxfa4l3, Cp, Creb5, Cst7, Cxcl11, Ddx21, Ddx24, Ddx39a, Ddx60, Denr, Dtx2, Dusp1,
E2f5, Ebi3, Eif4e, Eng, Enpp4, Epsti1, Ets2, Fabp3, Fam20b, Fcgr1, Fgl2, Fmn1, Fpr2, Fubp1, Gbp2, Gbp3, Gbp4, Gbp6, Ghitm, Gm10053, Cycs, Gphn, Gpr18, Gpr84, Gsap, Gsdmd,
Gtpbp2, H2-M2, H2-T23, Hcar2, Hck, Heatr6, Heatr9, Herc6, Hk3, Cpd, Hsd17b12, Ifi205, Ifi206, Ifi208, Ifi209, Ifi211, Ifi213, Ifit1, Ifit2, Ifit3, Ifit3b, Ifitm3, Ifrd1, Ift57, Igf2bp2,
Igsf6, Iigp1c, Il18bp, Il1a, Il1b, Il1rn, Il2rg, Il7, Irf7, Isg15, Itga5, Jade2, Kctd12, Lgals9, Lims1, Lmo4, Loxl4, M6pr, Mdm2, Mefv, Met, Micall2, Milr1, Mlkl, Mmp14,
Mocs2, Mov10, Mrpl52, Ms4a6c, Msn, Msr1, Mthfr, Mx1, Ncf1, Nmd3, Cnp, Oas1a, Oas1b, Oas1g, Oas3, Oasl1, Parp10, Parp11, Parp3, Pfkfb3, Pgap2, Phf11, Phf11a, Phf11b, Phf11d,
Pla2r1, Plaat3, Plekhn1, Ppp1r11, Prelid3b, Psd4, Psma2, Psma4, Psma5, Psma6, Psmb10, Psmb6, Psmb8, Psmd10, Psmd7, Psme1, Psme2, Ptk2b, Rab20, Rab32, Rapgef2, Rbpj, Rcl1, Rgl1, Rgs1,
Riok3, Rnaset2b, Rnd1, Rrbp1, Rsad2, Rtp4, Scarf1, Sema4c, Senp6, Serp1, Sh3bp4, Slamf7, Slamf8, Slc15a3, Slc25a43, Slc2a1, Slc31a2, Slc39a13, Slc49a3, Slc7a2, Slco3a1, Smg8, Smurf1, Sod2, Sp110-ps1,
Sp140l2, Spaca6, Sppl2a, St3gal1, St3gal5, St7, Stam2, Stat1, Stat2, Stim2, Strip1, Suco, Syk, Synpo2, Tap2, Tapbp, Tapbpl, Tapt1, Tgtp1, Tgtp2, Timm23, Tlr1, Tm9sf4, Tma16, Tmem132a,
Tmigd1, Tnfrsf14, Tnfrsf1b, Tnfrsf8, Tnip1, Traf1, Trex1, Tspo, Txn1, Txnl1, Txnrd1, U90926, Uba7, Ubash3b, Ube2k, Ube2l6, Uso1, Usp18, Vasp, Xaf1, Zbp1, Zbtb21, Zdhhc18, Zfp811

Down-regulated or lower (250):
Abcd2, Abhd4, Abi2, AC182748.2, Acadm, Acads, Acox3, Acsf2, Adrb1, Ago4, Ahnak2, Amz1, Angptl2, Angptl4, Ap1b1, Arap3, Arhgap18, Arsg, Asb10, Asb4, Asf1b, Aurka, Aurkb, Baiap2, BC030867,
Bckdha, Bmyc, Bub1b, Cacna1a, Cad, Calcoco1, Casp6, Cbr3, Cbx7, Cd163, Cdc25b, Cdkn1b, Cenpn, Cep68, Cercam, Cers5, Chd3, Chkb, Chtf18, Ckap2, Cln6, Cnnm3, Cnrip1, Coro2b, Cpeb1,
Cracr2b, Ctdsp2, Ctdspl, Cul7, Cx3cr1, Cxcr3, Cxcr4, Daglb, Dalrd3, Dcaf8, Dlgap5, Dmpk, Dnajc9, Dock3, Dsn1, Dtx3, Ect2, Eef2k, Eid1, Epm2a, Eps8, Esco2, Etl4, Eya1, Faap100,
Fam168b, Fbxo32, Fmo5, Foxo4, Frat1, Frat2, Frmd6, Galnt10, Galnt9, Ganc, Gask1b, Gltp, Gng2, Gpd1l, Gpr155, Gpr183, Hacd4, Hadh, Hdac11, Hebp1, Hlx, Hmmr, Hnmt, Idh1, Idh3g,
Ifngr1, Ift46, Il4, Il6st, Inafm1, Inf2, Kank2, Kank3, Kif18a, Kif20b, Kif22, Kif23, Kif2c, Kif3a, Kifc1, Kifc2, Klf11, Klf9, Klhl24, Lama3, Lix1l, Lmnb1, Lpgat1, Lrp5, Lrrc61,
Man1c1, Marveld1, Mef2c, Megf8, Mfsd6, Miip, Mlycd, Mocos, Msl3, Mxd4, Mxi1, N4bp2l1, Nat8l, Ncapd2, Ncapg, Ncapg2, Ncaph, Nckipsd, Ndc80, Ndrg3, Ndst1, Neurl1b, Neurl2, Nhsl2, Nlrp1b,
Nlrp1c-ps, Npas2, Nr4a1, Nt5dc2, Numa1, Pald1, Patz1, Pcyt1b, Pde3b, Pdpr, Peli2, Per3, Pgap1, Pgap6, Pisd-ps1, Pkib, Plekhh2, Plscr4, Pnpla7, Poglut3, Polr3g, Pot1b, Pparg, Mbp, Prkacb,
Prrg1, Pmp22, Tns1, Rab3d, Rasgrp3, Retreg1, Rgs18, Rmnd5a, Rnasel, Rnf144b, Rrm2, Rtl8b, Rtn4rl1, Rttn, Rxrb, Scai, Scarb1, Sesn1, Sgo1, Sgpp1, Sgsm2, Sh2d3c, Sh3pxd2a, Sigirr, Skint3,
Slc16a7, Slc2a8, Slc37a2, Slc39a10, Slc46a3, Slc66a2, Smarca2, Snta1, Snx29, Snx5, Sox4, St3gal2, St8sia4, Stk11ip, Stx17, Suox, Susd3, Tbc1d4, Tbc1d8, Tcp11l2, Tecpr1, Tfdp2, Thbd, Thtpa, Tjp3,
Tle1, Tmc6, Tmc8, Tmem141, Tmem143, Tmem144, Tmem154, Tmem260, Tmem37, Tmem38a, Tmem51, Tmem64, Tmem71, Tnfsf12, Trav14n-3, Trim59, Trp53inp1, Ttc7, Ube2t, Ulk2, Wdr45, Xylt1, Ypel3, Zdhhc14, Zfyve28

Set: Stimulated Monophosphoryl Lipid Mpla GSE111730 1
Study: GSE111730
